# rimexolone-5092

Organism: Homo sapiens
Source: Harmonizome dataset CMAP Signatures of Differentially Expressed Genes for Small Molecules
Set type: small molecule perturbation
Association: gene-small molecule associations by differential expression of gene following small molecule perturbation
Measurement: gene expression by microarray

Increased expression (98):
- VIPR2 (vasoactive intestinal peptide receptor 2)
- EPM2A (EPM2A glucan phosphatase, laforin)
- HOXC11 (homeobox C11)
- ROM1 (retinal outer segment membrane protein 1)
- DCX (doublecortin)
- ALDH2 (aldehyde dehydrogenase 2 family member)
- COL11A2 (collagen type XI alpha 2 chain)
- KIF5A (kinesin family member 5A)
- SLC9A3 (solute carrier family 9 member A3)
- ETV6 (ETS variant transcription factor 6)
- SPRR2B (small proline rich protein 2B)
- FOXO4 (forkhead box O4)
- RAPGEF5 (Rap guanine nucleotide exchange factor 5)
- AFDN (afadin, adherens junction formation factor)
- HOXB6 (homeobox B6)
- CEACAM3 (CEA cell adhesion molecule 3)
- ZNF223 (zinc finger protein 223)
- SCNN1A (sodium channel epithelial 1 subunit alpha)
- C11orf16 (chromosome 11 open reading frame 16)
- MRTFA (myocardin related transcription factor A)
- HBB (hemoglobin subunit beta)
- HLA-DPA1 (major histocompatibility complex, class II, DP alpha 1)
- MYH3 (myosin heavy chain 3)
- RUNX1 (RUNX family transcription factor 1)
- RAB3GAP2 (RAB3 GTPase activating non-catalytic protein subunit 2)
- LDLRAD4 (low density lipoprotein receptor class A domain containing 4)
- CSF2RA (colony stimulating factor 2 receptor subunit alpha)
- APBB2 (amyloid beta precursor protein binding family B member 2)
- FGFR2 (fibroblast growth factor receptor 2)
- ZMIZ2 (zinc finger MIZ-type containing 2)
- PTH1R (parathyroid hormone 1 receptor)
- TRAC (T cell receptor alpha constant)
- MGP (matrix Gla protein)
- HROB (homologous recombination factor with OB-fold)
- PRO2964
- ACRV1 (acrosomal vesicle protein 1)
- DMBT1 (deleted in malignant brain tumors 1)
- AGER (advanced glycosylation end-product specific receptor)
- PKD1 (polycystin 1, transient receptor potential channel interacting)
- APOC4 (apolipoprotein C4)
- LRRN2 (leucine rich repeat neuronal 2)
- ARTN (artemin)
- MOCS1 (molybdenum cofactor synthesis 1)
- XRCC6 (X-ray repair cross complementing 6)
- PFKFB4 (6-phosphofructo-2-kinase/fructose-2,6-biphosphatase 4)
- MINK1 (misshapen like kinase 1)
- UBA6 (ubiquitin like modifier activating enzyme 6)
- GRIK2 (glutamate ionotropic receptor kainate type subunit 2)
- HPSE2 (heparanase 2 (inactive))
- NOTCH4 (notch receptor 4)
- RGCC (regulator of cell cycle)
- ENPEP (glutamyl aminopeptidase)
- INO80D (INO80 complex subunit D)
- GPC3 (glypican 3)
- ADAMTS9 (ADAM metallopeptidase with thrombospondin type 1 motif 9)
- PIAS4 (protein inhibitor of activated STAT 4)
- GRM4 (glutamate metabotropic receptor 4)
- ALPK1 (alpha kinase 1)
- TNS4 (tensin 4)
- PPP2CB (protein phosphatase 2 catalytic subunit beta)
- KCNAB1 (potassium voltage-gated channel subfamily A regulatory beta subunit 1)
- SPINK1 (serine peptidase inhibitor Kazal type 1)
- MTMR8 (myotubularin related protein 8)
- TLX2 (T cell leukemia homeobox 2)
- ANK1 (ankyrin 1)
- MAPT (microtubule associated protein tau)
- SFTPD (surfactant protein D)
- CABP1 (calcium binding protein 1)
- LYVE1 (lymphatic vessel endothelial hyaluronan receptor 1)
- SLC2A5 (solute carrier family 2 member 5)
- GLS2 (glutaminase 2)
- HTR2A (5-hydroxytryptamine receptor 2A)
- NPR1 (natriuretic peptide receptor 1)
- NOVA1 (NOVA alternative splicing regulator 1)
- PML (PML nuclear body scaffold)
- ASTN1 (astrotactin 1)
- PDE4DIP (phosphodiesterase 4D interacting protein)
- IRF5 (interferon regulatory factor 5)
- ABCC3 (ATP binding cassette subfamily C member 3)
- DUSP1 (dual specificity phosphatase 1)
- ONECUT2 (one cut homeobox 2)
- ST8SIA3 (ST8 alpha-N-acetyl-neuraminide alpha-2,8-sialyltransferase 3)
- SH3TC1 (SH3 domain and tetratricopeptide repeats 1)
- CNGB3 (cyclic nucleotide gated channel subunit beta 3)
- PBOV1 (prostate and breast cancer overexpressed 1)
- ABCC9 (ATP binding cassette subfamily C member 9)
- PDE6B (phosphodiesterase 6B)
- PTGDS (prostaglandin D2 synthase)
- ARHGEF17 (Rho guanine nucleotide exchange factor 17)
- PTPRCAP (protein tyrosine phosphatase receptor type C associated protein)
- CRY2 (cryptochrome circadian regulator 2)
- ATP9A (ATPase phospholipid transporting 9A)
- COL19A1 (collagen type XIX alpha 1 chain)
- SEMA7A (semaphorin 7A (JohnMiltonHagen blood group))
- KIT (KIT proto-oncogene, receptor tyrosine kinase)
- THY1 (Thy-1 cell surface antigen)
- WNT2B (Wnt family member 2B)
- RAB11FIP3 (RAB11 family interacting protein 3)

Decreased expression (99):
- SGMS1 (sphingomyelin synthase 1)
- POLR3D (RNA polymerase III subunit D)
- PRKG2 (protein kinase cGMP-dependent 2)
- MPP1 (MAGUK p55 scaffold protein 1)
- STEAP4 (STEAP4 metalloreductase)
- PUS7L (pseudouridine synthase 7 like)
- KATNIP (katanin interacting protein)
- NT5M (5',3'-nucleotidase, mitochondrial)
- EDIL3 (EGF like and discoidin domains 3)
- PROSER1 (proline and serine rich 1)
- PARP12 (poly(ADP-ribose) polymerase family member 12)
- FOXC1 (forkhead box C1)
- LRP5 (LDL receptor related protein 5)
- ZNF813 (zinc finger protein 813)
- ANKFY1 (ankyrin repeat and FYVE domain containing 1)
- IPO8 (importin 8)
- LRP3 (LDL receptor related protein 3)
- NFE2L3 (NFE2 like bZIP transcription factor 3)
- ZNF408 (zinc finger protein 408)
- CXCL6 (C-X-C motif chemokine ligand 6)
- PLCD1 (phospholipase C delta 1)
- RIN1 (Ras and Rab interactor 1)
- SLC2A6 (solute carrier family 2 member 6)
- MITF (melanocyte inducing transcription factor)
- JCAD (junctional cadherin 5 associated)
- TAP1 (transporter 1, ATP binding cassette subfamily B member)
- RAB33B (RAB33B, member RAS oncogene family)
- IFI6 (interferon alpha inducible protein 6)
- TNFRSF14 (TNF receptor superfamily member 14)
- RHPN1-AS1 (RHPN1 antisense RNA 1)
- MFHAS1 (multifunctional ROCO family signaling regulator 1)
- GAB2 (GRB2 associated binding protein 2)
- DENND4A (DENN domain containing 4A)
- SLC35F6 (solute carrier family 35 member F6)
- COCH (cochlin)
- INCENP (inner centromere protein)
- RRN3 (RNA polymerase I transcription factor RRN3)
- RHOBTB2 (Rho related BTB domain containing 2)
- RCBTB2 (RCC1 and BTB domain containing protein 2)
- MTA2 (metastasis associated 1 family member 2)
- TRIM25 (tripartite motif containing 25)
- DPYD (dihydropyrimidine dehydrogenase)
- RTL8A (retrotransposon Gag like 8A)
- NBEAL2 (neurobeachin like 2)
- GAREM1 (GRB2 associated regulator of MAPK1 subtype 1)
- MMP13 (matrix metallopeptidase 13)
- DDX60 (DExD/H-box helicase 60)
- TMEM131L (transmembrane 131 like)
- PID1 (phosphotyrosine interaction domain containing 1)
- DRC8 (dynein regulatory complex subunit 8)
- ERCC2 (ERCC excision repair 2, TFIIH core complex helicase subunit)
- WDR37 (WD repeat domain 37)
- EPHB6 (EPH receptor B6)
- CHML (CHM like Rab escort protein)
- ELAVL2 (ELAV like RNA binding protein 2)
- CENPQ (centromere protein Q)
- RPL23AP32 (ribosomal protein L23a pseudogene 32)
- TAB1 (TGF-beta activated kinase 1 (MAP3K7) binding protein 1)
- KCNN1 (potassium calcium-activated channel subfamily N member 1)
- CSRNP3 (cysteine and serine rich nuclear protein 3)
- MYBL1 (MYB proto-oncogene like 1)
- TMA16 (translation machinery associated 16 homolog)
- LIMS2 (LIM zinc finger domain containing 2)
- GID4 (GID complex subunit 4 homolog)
- ASTE1 (asteroid structure-specific endonuclease 1)
- DNMBP (dynamin binding protein)
- NDP (norrin cystine knot growth factor NDP)
- SPIN1 (spindlin 1)
- ZNF286A (zinc finger protein 286A)
- GMEB1 (glucocorticoid modulatory element binding protein 1)
- RASSF8 (Ras association domain family member 8)
- TENM4 (teneurin transmembrane protein 4)
- DNAL4 (dynein axonemal light chain 4)
- FAAP24 (FA core complex associated protein 24)
- S100A3 (S100 calcium binding protein A3)
- KCNN4 (potassium calcium-activated channel subfamily N member 4)
- PLA2G15 (phospholipase A2 group XV)
- EN2 (engrailed homeobox 2)
- GATA6 (GATA binding protein 6)
- DIP2A (DIP2 acetate--CoA ligase A)
- TASP1 (taspase 1)
- CNTLN (centlein)
- ZSCAN26 (zinc finger and SCAN domain containing 26)
- SMPDL3A (sphingomyelin phosphodiesterase acid like 3A)
- SLC43A1 (solute carrier family 43 member 1)
- EAF2 (ELL associated factor 2)
- EVPL (envoplakin)
- ACSL4 (acyl-CoA synthetase long chain family member 4)
- B4GALNT1 (beta-1,4-N-acetyl-galactosaminyltransferase 1)
- MYL12B (myosin light chain 12B)
- FAM114A2 (family with sequence similarity 114 member A2)
- ECM1 (extracellular matrix protein 1)
- NR3C2 (nuclear receptor subfamily 3 group C member 2)
- SLC46A3 (solute carrier family 46 member 3)
- ETAA1 (ETAA1 activator of ATR kinase)
- LRRK1 (leucine rich repeat kinase 1)
- RARS1 (arginyl-tRNA synthetase 1)
- APH1B (aph-1B gamma-secretase subunit)
- HIRA (histone cell cycle regulator)
